Gene list: CPC020 VCAP 24H-BRD-K50234570-10.0
Species: Homo sapiens
Database: Enrichr library LINCS L1000 Chem Pert
Set type: genes differentially expressed after treatment with a drug or compound
Resource: https://clue.io/

Up-regulated or higher (214):
DUX1, SYNGR3, SYK, CD81, CLDN7, ANKRA2, SOS2, ASB4, PTK2B, GRIN2C, LOC100287387, ATP9A, DYNC1LI1, ACRV1, CSN3, NTRK2, CFH, FAM234B, DICER1, CDK4, GNA15, LYRM1, CLN3, DLEU2, ZDHHC11,
SPACA9, EDEM3, CASP6, EYA1, CSTF1, ISL1, C6orf62, POLD4, MPC2, HLF, CRABP1, RETREG2, DCLK1, SH3BP5, DYNLL1, HDC, ANXA2P1, AK2, LSM14A, PNKP, FOXRED2, FOSL1, FLT1, ACOX1, APEH,
CRAT, CGGBP1, CT62, NPRL3, BPGM, DNAI2, SLC35F6, ICAM3, CHST3, ABCB6, BMP7, HPX, ANO2, CAPN11, FHIP2B, PTGES, PKP3, ERLIN1, IL17RC, BGN, CD4, WASHC3, ASAH1, CALCA, CREBL2,
FAM53B, ATXN10, HNRNPDL, CRADD, COL4A3, ADCYAP1, CPS1-IT1, PACRG, VWA7, AKT3, GLRX3, ATG14, MBNL2, CNMD, BUB1, XK, MVB12B, CREB3L1, ALDH3A2, EXOSC5, CCNB1, BAP1, SCCPDH, CEBPD, GRTP1,
GADD45A, CSN1S1, AKAP9, RECK, BABAM2, HGD, DRAM1, ABHD17B, GNAZ, AMZ2, RABL6, TAOK2, DDX52, ARHGEF3, MELK, MPIG6B, BNC2, ANKRD12, ZNF586, COCH, ATG9A, H2AC11, KLF9, P4HTM, TMEM258,
ARHGAP26, FZR1, TP53, AKIRIN2-AS1, ACTN2, CCDC25, DERA, FCAR, JPT2, CHRM5, ANP32A, GNG13, CYBB, FAS, UBQLN2, RNMT, CLEC16A, CEP72, ITPK1, TFAM, ARHGEF2, CDC40, CA9, NOSIP, LMX1B,
BTNL2, PUDP, ATG10, CYP11B1, EZH1, CLEC4M, CSPG5, CREB1, CDH15, FAM53C, STK10, CDHR1, ECHS1, TMPRSS11D, C11ORF48, ENDOU, HDGFL3, DST, PAX8, PRKCQ, AGGF1, EIF2D, FNDC11, DAG1, EP300,
CANT1, HSPH1, DMD, FH, KLHL21, OARD1, CBX6, BFAR, LOXL1, ERGIC3, TPI1, ATP2B3, AMT, AP5S1, GLE1, HFE, CCR3, CEP135, BTN3A3, ITGB3, AASS, HLA-DQB1, NR0B1, CLN8, RBPMS,
POLE2, HIF1A, ATXN2L, F13B, JAK3, DYNC2H1, HNF4G, RGS2, CD33, ST6GALNAC2, NFKBIA, ALDOB, CCL25, PMPCA

Down-regulated or lower (186):
RXYLT1, PTPRB, NRAS, ABCC6, CTTN, AFF1, FEV, CLIP1, FBXO11, ASB8, H2AC4, KIFBP, PAH, LIMCH1, ACSL5, CLK4, IKBKB, IKBKE, NENF, NIPSNAP1, NPAS2, GMFB, CRYGB, CDC14A, MAP2K2,
GPM6A, CTNNA1, BCAR3, CCL22, DOCK9, EPS8L2, ELAVL2, GRIN1, GPR161, KYAT3, CCNC, HLA-DRA, CD164, CDC16, NUDT7, ZNF862, ITCH, GAS7, ATP6V1D, TEAD3, ARHGDIA, GNG5, JADE2, CCL18, CABIN1,
ABCD1, DYNC1LI2, TMT1A, ADM, ADAM5, CLEC5A, LOC100505650, CNOT4, HNF4A, COASY, HS6ST1, COX7B, CACNG1, PRAMEF11, CDC14B, SMNDC1, ARIH2, CAPN2, H2BC5, LINC00574, ELAVL1, PBX1, POU2F2, YRDC, BCL6,
DKFZP434A062, FXYD7, LSR, GZMK, CELF1, LAMB4, CDHR5, TGM1, ABCC4, CMA1, CDKN2D, ARL6IP4, NCR3, DICER1, CDC25A, CLUL1, RREB1, GABRG2, OR10J1, FLI1, KLHL22, SLC39A8, COX7C, KRT8P12, TRAPPC6A,
EHBP1, CCDC33, CDR1, COLQ, KDM3B, IFT74, BMP1, EPM2A, FLNB, PMVK, PRAMEF12, PSMB10, ZMYM2, KNOP1, B4GALT7, CACNG2, CLINT1, MIF, AKT1, HAO2, SLC26A1, MTMR7, CPNE6, PARM1, G6PC2,
CD163, CUL9, FERMT2, PPP1CA, ATXN10, ALDH3B1, CCDC40, CLIC4, PROS1, L1CAM, HGF, ALDH4A1, AGK, STK38, TMEM242, C6orf120, C14orf93, ME2, ANKRD49, NRG1, IDH3A, BAX, DCP1A, STXBP1, IFT81,
KDM6A, CHRNA2, DNPH1, KCND2, CBLB, GFPT2, DPY19L2P2, LRRC41, AMH, ZWILCH, ENC1, BBLN, ARL4A, RPAIN, NRIP3, ADK, PAICS, ARF1, SPAG7, ILRUN, ANKHD1, PIGB, FFAR2, KIR2DS5, DTNA,
MSH6, ATXN1, EXTL3, SLC30A4, CCDC30, IGSF3, ZBTB3, KLHL23, OPRM1, TGFBR2, ARHGEF7
